# CPC012 NPC 24H-BRD-K71935468-10.0

Organism: Homo sapiens
Source: Enrichr library LINCS L1000 Chem Pert
Set type: genes differentially expressed after treatment with a drug or compound
Resource: https://clue.io/

Up-regulated or higher (100):
- ADH5 (alcohol dehydrogenase 5 (class III), chi polypeptide)
- ALDOB (aldolase, fructose-bisphosphate B)
- ANKRD12 (ankyrin repeat domain 12)
- ANXA2P1 (annexin A2 pseudogene 1)
- ANXA2P2 (annexin A2 pseudogene 2)
- API5 (apoptosis inhibitor 5)
- ARHGEF16 (Rho guanine nucleotide exchange factor 16)
- ASRGL1 (asparaginase and isoaspartyl peptidase 1)
- ATG3 (autophagy related 3)
- C5 (complement C5)
- CD81 (CD81 molecule)
- CDHR1 (cadherin related family member 1)
- CLN3 (CLN3 lysosomal/endosomal transmembrane protein, battenin)
- CLN5 (CLN5 lysosomal BMP synthase)
- CREB1 (cAMP responsive element binding protein 1)
- CTRB2 (chymotrypsinogen B2)
- CYP3A43 (cytochrome P450 family 3 subfamily A member 43)
- DPF2 (double PHD fingers 2)
- EDA2R (ectodysplasin A2 receptor)
- EP300 (EP300 lysine acetyltransferase)
- ERC2 (ELKS/RAB6-interacting/CAST family member 2)
- ERLIN1 (ER lipid raft associated 1)
- GFI1 (growth factor independent 1 transcriptional repressor)
- GPC1 (glypican 1)
- HSPH1 (heat shock protein family H (Hsp110) member 1)
- IFNA2 (interferon alpha 2)
- IGHM (immunoglobulin heavy constant mu)
- IL6ST (interleukin 6 cytokine family signal transducer)
- ITPR1 (inositol 1,4,5-trisphosphate receptor type 1)
- KCNMA1 (potassium calcium-activated channel subfamily M alpha 1)
- KLHL27 (kelch like family member 27)
- LDB3 (LIM domain binding 3)
- LOXL1 (lysyl oxidase like 1)
- MAP2K2 (mitogen-activated protein kinase kinase 2)
- MBNL2 (muscleblind like splicing regulator 2)
- MEIS3P1 (Meis homeobox 3 pseudogene 1)
- MPZL1 (myelin protein zero like 1)
- MTMR7 (myotubularin related protein 7)
- MVB12B (multivesicular body subunit 12B)
- NBR1 (NBR1 autophagy cargo receptor)
- NCR3 (natural cytotoxicity triggering receptor 3)
- NPAS1 (neuronal PAS domain protein 1)
- NPEPL1 (aminopeptidase like 1)
- NQO2 (N-ribosyldihydronicotinamide:quinone dehydrogenase 2)
- NRG1 (neuregulin 1)
- NRP2 (neuropilin 2)
- PIK3CA (phosphatidylinositol-4,5-bisphosphate 3-kinase catalytic subunit alpha)
- PKLR (pyruvate kinase L/R)
- PLA2G2E (phospholipase A2 group IIE)
- PLP1 (proteolipid protein 1)
- PLS3 (plastin 3)
- PLSCR2 (phospholipid scramblase 2)
- PLXDC1 (plexin domain containing 1)
- PLXNA1 (plexin A1)
- PLXNB1 (plexin B1)
- PODXL (podocalyxin like)
- POLR3F (RNA polymerase III subunit F)
- PPP1R14B (protein phosphatase 1 regulatory inhibitor subunit 14B)
- PRKCI (protein kinase C iota)
- PRX (periaxin)
- PTK2B (protein tyrosine kinase 2 beta)
- RBM15B (RNA binding motif protein 15B)
- REEP4 (receptor accessory protein 4)
- RFPL2 (ret finger protein like 2)
- RFX1 (regulatory factor X1)
- RGS5 (regulator of G protein signaling 5)
- RIMS2 (regulating synaptic membrane exocytosis 2)
- RNASEH2A (ribonuclease H2 subunit A)
- RPA1 (replication protein A1)
- RPL18 (ribosomal protein L18)
- RPL31 (ribosomal protein L31)
- RREB1 (ras responsive element binding protein 1)
- RRP8 (ribosomal RNA processing 8)
- RTN3 (reticulon 3)
- SERPINB13 (serpin family B member 13)
- SERPINB3 (serpin family B member 3)
- SIKE1 (suppressor of IKBKE 1)
- SLC22A1 (solute carrier family 22 member 1)
- SLC27A3 (solute carrier family 27 member 3)
- SLC29A1 (solute carrier family 29 member 1 (Augustine blood group))
- SLC30A10 (solute carrier family 30 member 10)
- SLC35E2A (solute carrier family 35 member E2A (pseudogene))
- SLC38A6 (solute carrier family 38 member 6)
- SLC38A7 (solute carrier family 38 member 7)
- SLC3A2 (solute carrier family 3 member 2)
- SMC1A (structural maintenance of chromosomes 1A)
- SNAPC3 (small nuclear RNA activating complex polypeptide 3)
- SOD2 (superoxide dismutase 2)
- SOX11 (SRY-box transcription factor 11)
- SPINK2 (serine peptidase inhibitor Kazal type 2)
- SPN (sialophorin)
- SPPL2B (signal peptide peptidase like 2B)
- SQLE (squalene epoxidase)
- SRC (SRC proto-oncogene, non-receptor tyrosine kinase)
- SRGN (serglycin)
- SRPK3 (SRSF protein kinase 3)
- SSTR3 (somatostatin receptor 3)
- TBC1D1 (TBC1 domain family member 1)
- VEGFA (vascular endothelial growth factor A)
- ZNF586 (zinc finger protein 586)

Down-regulated or lower (29):
ADCY2, ALDH9A1, ALDOA, ASPH, ATP6V0E1, ATP6V1A, ATP6V1D, BAHD1, BOP1, CDV3, CLEC1B, COLGALT2, CPSF7, DDX18, EYA2, FOXO3, GRN, HAX1, HFE, IGF2R, IKBKB, NTRK2, PIP4K2B, RALA, SEC22B,
SENP6, TGFBR2, TSPAN4, USP7
